Gene set: A-Vietnam-1203_CIP048_RG4-2004(H5N1)HAAvirmut_2day-MOI-10^4_None_GSE37572
Species: Homo sapiens
Database: Harmonizome dataset GEO Signatures of Differentially Expressed Genes for Viral Infections
Study: GSE37572
Link: http://www.ncbi.nlm.nih.gov/geo/query/acc.cgi?acc=GSE37572
Set type: virus perturbation
Association: gene-virus associations by differential expression of gene following viral infection
Measurement: gene expression by microarray

Increased expression (300):
TNFSF13B, USP18, GGT5, DCUN1D5, EIF4E3, SRFBP1, ARV1, VMP1, NMI, CHRNA7, IFIT2, PSME2, SCARB2, ASCC3, GTF2F1, PSMB8, TOR1AIP2, USO1, ARSJ, GADD45B, RNF31, GHITM, KCTD3, SLC10A6, AZI2,
MITD1, DSE, PSMG4, ECE2, ERP44, TXNDC9, CDC25A, DNAJC15, COPB1, XAF1, EIF1AX, TOR3A, PCNA, LGALS3BP, RNF213, ERGIC2, MANF, GPATCH2, DENND3, STAT1, TRIM25, METAP2, PARP14, RIPK1, TMEM209,
ADAR, DTWD1, HOXB3, LYPLA1, FSAF1, WDR89, TAP1, FNBP4, GMEB2, CMPK2, KARS1, SFRP1, TARS1, CRELD2, LAP3, CRCP, POLR1F, SF3A1, IFITM3, CREB3, DNAJC3, RFC5, ANKFY1, SECTM1, LGALS9B,
PNPT1, FOXN2, C21orf91, STAT2, PCGF5, RIPK2, PARP10, INTS2, UBE2A, CISH, TRAFD1, STARD3, ANKRD49, ASTE1, DNAJB9, IFIT1, IRF7, TIRAP, HERC6, TOX4, B3GALT1, STX4, COG2, MLKL, GEM,
STRAP, ATF4, NUP88, WARS1, VWA5A, GPM6B, ZFP1, MOCOS, C2, LAIR1, NAMPT, CADM3, CCL20, GJA1, RNASET2, ATAD1, NAV3, DNAJB11, GBP2, HLA-E, ISG15, ACOT9, PMPCA, TRIM6-TRIM34, OGFR,
SHISA5, LY6E, CDCP1, PARP9, IFIH1, SLC6A14, TAP2, UBA7, DAXX, FLNC, LPAR1, PSMB10, MYCBP2, MTPAP, DDX60, C1GALT1C1, UTP20, ORAI2, APOBEC3B, TRMT5, SEC23B, LARP1, TMEM67, PKN2, IRF9,
SYAP1, AFG2A, ATAT1, BCL2L10, DNAJA2, CP, USP1, RHEB, USP6NL, IL18BP, CCDC25, XDH, LIN28A, FGG, RAN, MTX2, CCL13, N4BP1, RIOK3, ISG20, RRAS2, IRGM, ZC3HAV1, RAB19, EBAG9,
NT5C3A, CFAP53, CASK, SNX10, OAS3, TMEM171, IFI44, HLA-F, PARP11, RNF114, ANXA4, NKAPD1, GBP6, CD302, PARG, TCEAL9, VPS4B, ATG5, DENND10, MFAP3, RSAD2, CTPS1, IFI35, ARCN1, THUMPD3,
PDCD2, TRIM69, RTP4, HLA-A, UBE2W, PPP1R2, PSME1, NUDT13, TMEM140, GNG12, ATP6V1A, TLR3, SMPDL3B, MAFK, TCERG1, HAX1, OR5B17, CNOT4, TENT4A, DCAF7, AP3M1, BIRC2, TTYH1, YIPF5, SPRYD7,
NECAP2, PITPNA, TRIM21, CLTB, PSMA3, COCH, BATF2, NKTR, PLAC8, RBM8A, CABLES1, LRP2BP, UBA3, CANT1, PSMA4, PMPCB, PSMA8, POPDC2, PLA2G4A, CACYBP, LGALS8, EIF4EBP1, TOPBP1, STK3, COL4A1,
NLGN1, DNAJA3, FYN, ZDHHC13, TRIM56, ZNFX1, TRIP11, SUCO, NUCLEOLIN, CISD2, CFB, SLC25A12, TTC1, RNF139, PROKR2, MGAT4C, ISCA2, GRID2, RBKS, OAS1, KCTD5, GNPTAB, ICAM1, OASL, RABEPK,
NBN, NOL10, MYD88, ZBP1, EEA1, PPP2R2A, METAP1, ELOA, COL25A1, SLC35D4, TUBA8, LIPE, RAB5A, ARF4, SYVN1, SFN, SLC44A2, ASB13, NUP153, SPATS2L, ANXA3, MUC2, MUC13, KRIT1, DUOXA2

Decreased expression (300):
LAMA4, RTN1, SYT7, ACOX3, GARRE1, HEXIM1, ANKRD24, ANAPC13, ARHGEF17, TCF25, NANP, PABPC4L, RPS11, PECR, TOMM22, SNAI2, LZTR1, ACOXL, SETD7, KCNQ1, DAZAP2, TXNRD2, GAA, GLCCI1, TIMM8B,
ING1, GABRA3, MARVELD1, KLHL7, ARID2, PIK3R1, SLC22A17, TMX4, DOCK1, MAN2A2, NEIL1, TSPYL4, ZNF148, ARID3B, IQSEC1, EMC10, ZNF318, H2AZ1, RAB6B, GDI2, MTSS1, RPS7, POU2F1, BIN1, TTLL5,
RSPO2, NEUROD1, SGSH, UBN1, NR2F2, PRIM1, DENND11, SLC48A1, CD59, PDGFRB, CPT1C, PHEX, SEMA4G, SLC38A1, HAPLN1, SERTAD2, MEF2D, ENTPD4, NR3C2, TRMT2A, MARCHF2, DSTYK, SLC10A2, MMP16, FABP12,
UNC79, VKORC1, YLPM1, SESN3, TRIM2, AHCTF1, DGLUCY, HEMGN, RHPN2, POMT1, CYP4F3, SDR39U1, ZNF76, PGM5, PHTF2, MCTS1, VPS26B, ITGB5, USPL1, TMEM14A, SLC6A18, ST8SIA6, ANTXR1, EGFL7, GLI1,
HEY1, MAPK3, GUF1, NPM1, ITCH, SCN7A, CEP78, SLC5A5, PIK3R4, FAM234B, TSPAN17, PYROXD2, SMO, SCN1A, CDC14B, CAPRIN2, TMEM134, ZNF638, TTC28, FSIP2, PPP1CA, HEY2, CLDN11, MANBA, EVI5,
DENND5A, RPUSD4, ASB7, PTER, TPCN1, SLC39A6, METTL17, LRRN3, FANCG, XPR1, EIF3L, MGLL, MCPH1, HEXA, PANK4, RGS3, CHST14, PELO, CUL9, RHOQ, FBXO21, XK, CYB5R5, KIF5A, TLCD1,
TBX6, LUC7L2, MRNIP, ANKRD13B, UIMC1, MAPK12, SCN9A, P4HB, ODF1, ABCA6, LRRC17, RPL8, RMI1, GREM2, CDHR1, SULT2A1, DMD, TSHR, EHMT1, TMEM184C, C8orf82, SMYD3, GOLM1, SHISA3, IL9R,
VEGFB, SLC38A9, RAB14, MAD2L1BP, CENPI, PLXNB3, USP34, TNRC6B, R3HDM1, GLP1R, CSRP2, EPHA3, SDF2, RALGPS2, PAIP2, CALB2, TMEM141, FMO5, BOLA3, PIR, RAD17, HSD17B8, LCLAT1, TMEM150B, PABPN1,
SYNCRIP, ZNF395, GPC5, C1orf94, ZXDC, C12orf57, NIN, SMYD4, KCNIP2, TCF20, GRIN3A, SUMF1, UBXN2A, DNAJC6, PPARGC1B, THRA, SERTAD4, ANAPC11, RUBCN, UHRF2, GTF2IRD1, LRP6, PLXDC2, TERF2IP, GDPD3,
PFKM, MGAT5B, PGAM1, HNRNPK, PTGER3, TNPO1, ASXL2, ANAPC5, TCERG1L, ITPR3, EIF3F, CLTRN, GOLM2, HTRA4, PLEKHG3, LYPLA2, MAP3K2, CASP9, PRPSAP1, PPM1D, INPP5F, SAP30L, IRS1, SLC46A1, PCDH18,
TBATA, LOC81691, TSLIG3C, LIMD1, RPL7, NHSL1, CCDC110, TFDP2, ATXN7, PAN3, ATPAF2, CASTOR2, WDR13, PEG3, SLITRK1, NCBP3, ARPC1A, EPDR1, YPEL3, UQCR11, NCAPH2, WNK2, ZMYM3, UBR3, IDH3A,
SNRNP25, PIGC, SLC16A14, SEPTIN11, CAD, APOE, SLC36A2, IGF2R, NDUFB4, PKHD1, DCC, COL5A3, PGM2L1, ZMYM5, FHL5, CEP72, LARP6, KIDINS220, KDM2B, GMCL1, HOXB6, LIN7C, TRIM37, GAB3, RABEP2
